Set: LJP006 HS578T 3H-JW-7-24-1-3.33
Species: Homo sapiens
Database: Enrichr library LINCS L1000 Chem Pert
Set type: genes differentially expressed after treatment with a drug or compound
Resource: https://clue.io/

Up-regulated or higher (50):
- ADAMTS1 (ADAM metallopeptidase with thrombospondin type 1 motif 1)
- ARG1 (arginase 1)
- ARHGEF2 (Rho/Rac guanine nucleotide exchange factor 2)
- ATF3 (activating transcription factor 3)
- BTG1 (BTG anti-proliferation factor 1)
- CBLB (Cbl proto-oncogene B)
- CCN2 (cellular communication network factor 2)
- CDKN1A (cyclin dependent kinase inhibitor 1A)
- CHMP4A (charged multivesicular body protein 4A)
- COL14A1 (collagen type XIV alpha 1 chain)
- DSP (desmoplakin)
- DUSP6 (dual specificity phosphatase 6)
- EGR1 (early growth response 1)
- EGR3 (early growth response 3)
- ETV1 (ETS variant transcription factor 1)
- F13A1 (coagulation factor XIII A chain)
- FOSB (FosB proto-oncogene, AP-1 transcription factor subunit)
- FST (follistatin)
- GADD45A (growth arrest and DNA damage inducible alpha)
- GADD45B (growth arrest and DNA damage inducible beta)
- HMGCR (3-hydroxy-3-methylglutaryl-CoA reductase)
- IER3 (immediate early response 3)
- IGF1 (insulin like growth factor 1)
- IGL (immunoglobulin lambda locus)
- JUN (Jun proto-oncogene, AP-1 transcription factor subunit)
- KDM3A (lysine demethylase 3A)
- KLF6 (KLF transcription factor 6)
- KRT14 (keratin 14)
- LAMB3 (laminin subunit beta 3)
- LOC728855
- LTF (lactotransferrin)
- MAFF (MAF bZIP transcription factor F)
- MYC (MYC proto-oncogene, bHLH transcription factor)
- MYO6 (myosin VI)
- NDRG1 (N-myc downstream regulated 1)
- NPC1 (NPC intracellular cholesterol transporter 1)
- OSBPL1A (oxysterol binding protein like 1A)
- PLAT (plasminogen activator, tissue type)
- PLAU (plasminogen activator, urokinase)
- PTN (pleiotrophin)
- S100A9 (S100 calcium binding protein A9)
- SEMA3C (semaphorin 3C)
- SFN (stratifin)
- SLC20A1 (solute carrier family 20 member 1)
- STAP2 (signal transducing adaptor family member 2)
- STX1A (syntaxin 1A)
- TFPI (tissue factor pathway inhibitor)
- TXNIP (thioredoxin interacting protein)
- VEGFA (vascular endothelial growth factor A)
- VEGFC (vascular endothelial growth factor C)

Down-regulated or lower (45):
SPINK2 TMEM47 ALDH3A1 RRS1 PRKCB CADM1 LAPTM4B CXCL11 CXCL10 FOLR1 EPB41L3 CCND3 FGFR3 SLC1A4 ALDH1A1 GNAS STMN2 SRGN CLU CDC25A TMSB15A DDIT4 HSPA2 ARPP19 LMO2
PDIA5 KRT19 FABP5 FEZ1 CALB1 SPOCK2 WARS1 MYH10 NEFL SNAP25 EZR OAT SLC6A14 HSPA1A RTN1 NR2F6 EFEMP1 MN1 MYRF C6orf62
